SOX2 KD HUMAN GSE34904 CREEDSID GENE 1351 DOWN
Homo sapiens, ChEA3 benchmark signatures

Content: genes that go down after a single transcription factor is knocked out, knocked down or overexpressed (GEO study)

Genes (296):
AARS1, AASS, ACO1, ACTB, ACTG1, ADM, AKIRIN2, ALDOC, ALKBH5, ALPL, ANXA5, ARCN1, ARL16, ASH2L, ASNS, ATP5PD, ATP6V1G1, AURKA, AUTS2, BASP1, BNIP3, BSG, BTG1, BUB1, C1QBP,
CAMLG, CAPN1, CAVIN1, CCDC6, CCT2, CCT7, CD24, CD81, CDC20, CDH2, CDK2AP1, CEBPZ, CHMP2B, CKB, CMAS, CNMD, COMMD7, COPS7A, COX5A, COX7C, COX8A, CSNK1E, DARS1, DCP2, DCTN2,
DDT, DDX21, DESI2, DHX15, DPPA4, DPYSL3, DRD4, DUSP19, EEF1A1, EEF2, EGR1, EIF3E, EIF3L, EIF4A2, EIF4B, EIF4H, EIF5A, EMD, ENO1, ENO2, EPN1, ERAP2, ESYT2, F2R, FAM177A1,
FAM50A, FARSB, FBL, FBXO21, FLOT2, FRAS1, FRAT2, FZD7, GGA1, GJA1, GLG1, GNB1, GPI, GPX4, GRPR, GSTP1, GTPBP4, H1-0, H1-10, H3-3B, HCFC1R1, HDAC2, HDAC3, HJURP, HK1,
HLA-A, HSD17B12, HSD17B4, HSP90AB1, IDH1, IFITM1, IFITM2, IFITM3, IGFBP2, IMPDH2, ITPK1-AS1, JADE1, JARID2, KCNH6, KCNK12, KHDRBS1, KIF1A, KPNA4, L1TD1, LAIR1, LGALS1, LIN28A, LITAF, LRP8, LRRC74BNL,
LRRN1, LSM4, LTA4H, MAD2L2, MAGT1, MAL2, MANF, MAP2K1, MARCKS, MDH2, MIAT, MIF, MKRN1, MRPS10, MSH6, MT1A, MT1F, MT1G, MT1X, MTA3, MTAP, MYC, NBPF9, NDUFS8, NIPSNAP1,
NLGN4X, NOP53, NPIPB3, NREP, NUCKS1, NUP205, OAZ2, PA2G4, PABPC1, PARK7, PARP1, PCBP1, PCNP, PEBP1, PFN1, PGK1, PGM1, PHGDH, PHLDA1, PLAAT3, PLSCR3, PMEL, PNCK, PPP2R1A, PPP2R5E,
PRDX5, PRMT1, PRODH, PSMD1, PSMD7, PTAR1, PTBP1, PTBP3, PTOV1, QARS, QDPR, RAB7A, RACK1, RAMP2-AS1, RARRES2, RHEB, RHOQ, RNA18S5, RND2, RPA1, RPL10A, RPL13AP5, RPL15, RPL17, RPL22,
RPL27A, RPL32, RPL35, RPL36, RPL5, RPL6, RPL7A, RPL8, RPS10, RPS12, RPS15, RPS16, RPS18, RPS19, RPS24, RPS3, RPS9, RRAGA, RRP7BP, S100A10, SAC3D1, SALL2, SALL4, SCD, SEC61G,
SEMA6A, SERBP1, SET, SFT2D1, SHMT2, SIRT1, SLC16A3, SLC25A4, SLC30A9, SLC44A1, SLC71A3P, SLC7A5P2, SMARCA4, SMS, SNAR-A1, SND1, SNRNP70, SOX2, SOX21, SOX4, SQSTM1, SRSF1, SRSF4, SSB, SSR4,
TAF15, TALDO1, TARS1, TBCA, TCAF1, TCEAL2, TFAM, THY1, TKT, TMEM158, TMEM256, TOMM20, TOP2A, TPI1, TPST2, TRIB1, TSG101, TTC19, TUBB2A, TUBB2B, TUBB3, TXNDC17, UBA1, UCKL1, UGP2,
USO1, USP44, USP9X, VDAC1, VIM, WDFY1, WDR54, WDR75, XPNPEP3, XPO1, XTBD1, YBX1, YBX3, YWHAH, ZFAND5, ZIC2, ZIC3, ZMAT3, ZNF394, ZNF549, ZNF674
